CPC003 HA1E 6H-bml-257-10.0
Homo sapiens, Enrichr library LINCS L1000 Chem Pert

Set type: genes differentially expressed after treatment with a drug or compound
Resource: https://clue.io/

Up-regulated or higher (107):
PATJ, CAPG, INHBE, PLXNB2, BAIAP3, PIP, SOS2, OSBPL7, ADCY9, INO80B, NCR3, CEP104, LGR4, IL12A, PSG3, ARHGEF4, PSMD10, ENDOU, ABCA1, DPF2, CDH3, ITPR1, SLC29A1, BET1, IGKC,
TCF12, APEH, SOD2, EID1, IL6ST, SPICE1, NR4A1, HTR3A, ITCH, NRXN2, KNG1, HYAL4, IL16, SIGLEC8, NPHP4, TDRD3, TPI1, KERA, NPDC1, TCF3, FN1, AFF1, ATP6V0E1, NR4A2, CD4,
PTMA, NRP1, LST1, KRT4, LOC145678, PKLR, NUBP2, RPA1, HUS1, PPP2R5D, DLD, TCEAL4, CAPNS1, NPAT, CPA2, C2CD5, CPOX, PEBP1, LMO4, MDN1, NPRL3, IFT81, CPD, KCNMA1, CEP76,
LDLRAP1, SLC11A2, CTSE, NFKBIA, LOC100508797, ITGA2B, RFPL2, EIF2B3, PPIC, UBR7, PODXL, WASHC3, ITGA4, MTMR7, IGSF3, PARM1, OGT, NPAS2, MPZL1, GRIN1, TGM2, SERPINA6, ZNF10, DOCK9, FERMT2,
REEP4, CRB1, IREB2, PRDM2, RREB1, NPEPL1, NQO2

Down-regulated or lower (75):
- HADH (hydroxyacyl-CoA dehydrogenase)
- SLC35F6 (solute carrier family 35 member F6)
- ADRB3 (adrenoceptor beta 3)
- ABCF3 (ATP binding cassette subfamily F member 3)
- PLEKHJ1 (pleckstrin homology domain containing J1)
- CCL5 (C-C motif chemokine ligand 5)
- CNGB1 (cyclic nucleotide gated channel subunit beta 1)
- CPS1 (carbamoyl-phosphate synthase 1)
- EPRS1 (glutamyl-prolyl-tRNA synthetase 1)
- COPS7A (COP9 signalosome subunit 7A)
- CBLB (Cbl proto-oncogene B)
- DPT (dermatopontin)
- BRD4 (bromodomain containing 4)
- FDFT1 (farnesyl-diphosphate farnesyltransferase 1)
- RAC2 (Rac family small GTPase 2)
- CAPN1 (calpain 1)
- ADO (2-aminoethanethiol dioxygenase)
- BEX4 (brain expressed X-linked 4)
- MYDGF (myeloid derived growth factor)
- ADCY2 (adenylate cyclase 2)
- GORASP2 (golgi reassembly stacking protein 2)
- EGR1 (early growth response 1)
- DOK4 (docking protein 4)
- LAMA3 (laminin subunit alpha 3)
- ING4 (inhibitor of growth family member 4)
- GNG5 (G protein subunit gamma 5)
- NTRK2 (neurotrophic receptor tyrosine kinase 2)
- REX1BD (required for excision 1-B domain containing)
- PLSCR1 (phospholipid scramblase 1)
- RFC2 (replication factor C subunit 2)
- ADAR (adenosine deaminase RNA specific)
- EHMT1 (euchromatic histone lysine methyltransferase 1)
- ACTL8 (actin like 8)
- CSNK1G1 (casein kinase 1 gamma 1)
- SDHB (succinate dehydrogenase complex iron sulfur subunit B)
- CHRNG (cholinergic receptor nicotinic gamma subunit)
- KDELR2 (KDEL endoplasmic reticulum protein retention receptor 2)
- SUGCT (succinyl-CoA:glutarate-CoA transferase)
- ARHGAP15 (Rho GTPase activating protein 15)
- APBB2 (amyloid beta precursor protein binding family B member 2)
- CPS1-IT1 (CPS1 intronic transcript 1)
- QTMAN (queuosine-tRNA mannosyltransferase)
- EML3 (EMAP like 3)
- CREB3L1 (cAMP responsive element binding protein 3 like 1)
- PLEKHH3 (pleckstrin homology, MyTH4 and FERM domain containing H3)
- CETN3 (centrin 3)
- EGR4 (early growth response 4)
- CSTF1 (cleavage stimulation factor subunit 1)
- ATP2C1 (ATPase secretory pathway Ca2+ transporting 1)
- RRN3 (RNA polymerase I transcription factor RRN3)
- ALDH9A1 (aldehyde dehydrogenase 9 family member A1)
- ABHD2 (abhydrolase domain containing 2, acylglycerol lipase)
- CASP2 (caspase 2)
- NUP133 (nucleoporin 133)
- CALCB (calcitonin related polypeptide beta)
- EPB41L2 (erythrocyte membrane protein band 4.1 like 2)
- APRT (adenine phosphoribosyltransferase)
- PRB1 (proline rich protein BstNI subfamily 1)
- VPS28 (VPS28 subunit of ESCRT-I)
- GATA3 (GATA binding protein 3)
- DOCK6 (dedicator of cytokinesis 6)
- ARPC4 (actin related protein 2/3 complex subunit 4)
- CIB2 (calcium and integrin binding family member 2)
- CCHCR1 (coiled-coil alpha-helical rod protein 1)
- DYRK1B (dual specificity tyrosine phosphorylation regulated kinase 1B)
- BLK (BLK proto-oncogene, Src family tyrosine kinase)
- AKTIP (AKT interacting protein)
- ACSBG1 (acyl-CoA synthetase bubblegum family member 1)
- DPYSL3 (dihydropyrimidinase like 3)
- RFNG (RFNG O-fucosylpeptide 3-beta-N-acetylglucosaminyltransferase)
- BZW1 (basic leucine zipper and W2 domains 1)
- AP1M2 (adaptor related protein complex 1 subunit mu 2)
- ELOC (elongin C)
- DLGAP4 (DLG associated protein 4)
- C3 (complement C3)
